# BANP

Organism: Homo sapiens
Source: CM4AI KOLF21J CRISPRi Gene Perturbation Atlas, Harmonizome

Up-regulated genes (316):
ANKLE1, ZNF404, SLC35H1, NLRP12, KDELR3, CXorf65, RXRB, CCDC38, CCDC34, ZNF707, BANK1, DEUP1, CDHR2, CYP4F12, MRPS6, AADAT, NEBL, ABHD4, ERLEC1, PPP2R5B, RHOJ, DNAH2, ZNF510, ELL3, OR10A2,
DCDC2, MTNR1A, USP27X, BCAN, CNTD1, GPX2, H3C4, ENO4, CLDND2, KLHL35, C4orf36, CLSTN3, GPR34, ST6GALNAC4, C1QTNF2, OTOF, NPTX1, COX7A2L, CFAP144, STEAP1, TSSK4, LGALS12, CDH6, VWA2, TRPV3,
ADAMTSL4, SMOC1, PDE4C, CALCOCO1, TRIB3, NECAB1, H2AC21, LTC4S, PARM1, CHRNA3, H3C10, SV2B, ST8SIA5, PGLYRP1, EME1, GPKOW, COL25A1, C1orf122, NTN4, NUDT16L1, IQCJ, MXRA5, LTBR, TNXB, TP73,
SLCO2A1, ALAD, RFXAP, KLK13, IRF9, ANGPTL7, CBY3, SCN11A, ZNF385C, PRPF19, CSAD, ISM2, RPRML, APOLD1, BTN3A3, PLCB3, SLAIN2, FADS6, RBP7, KIF25, TXK, BICRA, ANK2, C1orf174, LRP1B,
ICOSLG, ZNF222, PWWP2B, SPDYE6, CYP2C19, GNPAT, CLIP4, RPS24, LIMS2, ZNF416, TBC1D8, PIK3R5, TAFA1, IGFBP7, HYAL3, HAPLN2, TIGD2, ZNF432, SLC25A42, DUOX2, SLA, PJVK, LAMTOR1, CRYBA4, SPARCL1,
HPSE2, LPXN, FREM3, FPGT, ABHD12, SPDYE12, SPATA18, VPS13C, NFKBIE, SHLD2, ZNF234, EHMT1, ZIC1, TRIM8, MYH11, TEX35, NFATC1, TAS2R20, ODAD1, MAP2K6, MEA1, TRIM72, ZFP57, SAMD11, GADD45GIP1,
GRM1, CTTN, PARP12, MADCAM1, SEMA3B, FOXO3B, SMC1B, MEIG1, TNFSF11, H2AZ1, DIXDC1, NOXA1, IQCM, GBA1, AQP4, ESR1, MAGED2, TM6SF2, EDN1, GFAP, C5orf58, LOX, FAM20A, WDR72, SLC13A4,
ARMC7, CAMK2N2, EXOC1L, ZC3H12A, ZNF747, EPO, SCIN, SPRY3, CKM, PRADC1, PLAUR, SLC6A3, KCNJ14, PLEKHA2, ERAP2, SLC39A13, COCH, QTRT1, FGF16, EFNA5, OTX2, ARRDC3, NFATC4, MT1F, DSCAML1,
ADIRF, ARRDC4, UGT3A1, SULT1C4, EEF1AKMT3, RAD54L, ITLN2, MTMR7, GPR83, TRPA1, TMEM154, LGR5, VPS37D, UNC5A, MOGAT3, FAM86B1, PYGO1, CDC42EP5, P2RX5, AMPD2, FRMD3, CRTAC1, LRFN1, CCDC63, NFKBIL1,
RPS6KA4, PNPLA5, SLC7A13, TMEM234, TMEM150B, PCP4, CPM, ZNF668, TMPRSS11D, ENG, TMEM151B, SMIM8, DLX4, PRR29, ARL17B, SLC66A1, SIAE, FRAT1, SLC22A4, ZNF774, EDDM13, A4GALT, VWCE, PHLDB3, AMY2B,
C2orf72, TTC5, FAM222A, ARF4, KBTBD3, PPIB, PVALEF, ARPC1B, GFRA2, PLXNA2, ZNF230, SERPINI2, FRMPD3, LRRC34, GIP, ZDHHC1, SLC5A8, SNPH, CXXC4, SLC22A1, RRBP1, TMEM100, TUBB1, SLA2, ATP10D,
LRCH3, C2CD4B, AGBL1, NOSTRIN, NOX3, PKD1L1, MORC2, LSR, H2AC20, UQCRQ, CDH12, FBXW10B, ANGPTL2, CDHR1, IER5, LAYN, CELA2B, DPPA2, ARC, PGRMC1, ZGLP1, CDKN2D, HEATR9, LSM10, GHDC,
CCDC175, CDX4, CES1, PATE3, COX6A2, MYO7A, LPAR6, CNTNAP3C, SPMIP6, ZNF418, FAM209B, ALKBH6, PROM2, C12orf57, CASKIN1, RNF144B
